Set: CRCGN014_HEPG2_3H:N12
Species: Homo sapiens
Database: Harmonizome dataset Carcinogenome Chemical Perturbation Carcinogenicity Signatures
Description: vorinostat 21.32 um perturbation at 3 h in HEPG2 (Carcinogenome)
Set type: small molecule perturbation
Association: gene-small molecule perturbation associations by differential expression of gene following small molecule perturbation
Measurement: gene expression by L1000 assay

Increased expression (134):
- PRKCD (protein kinase C delta)
- TBPL1 (TATA-box binding protein like 1)
- CGRRF1 (cell growth regulator with ring finger domain 1)
- GNAI2 (G protein subunit alpha i2)
- RPS6KA1 (ribosomal protein S6 kinase A1)
- CCND3 (cyclin D3)
- FOXO4 (forkhead box O4)
- HSPA1A (heat shock protein family A (Hsp70) member 1A)
- ALAS1 (5'-aminolevulinate synthase 1)
- CYCS (cytochrome c, somatic)
- PLA2G15 (phospholipase A2 group XV)
- STX1A (syntaxin 1A)
- STXBP1 (syntaxin binding protein 1)
- CDK7 (cyclin dependent kinase 7)
- ALDOC (aldolase, fructose-bisphosphate C)
- CORO1A (coronin 1A)
- PTPN1 (protein tyrosine phosphatase non-receptor type 1)
- PLCB3 (phospholipase C beta 3)
- CCL2 (C-C motif chemokine ligand 2)
- GLRX (glutaredoxin)
- C2CD2 (C2 calcium dependent domain containing 2)
- CARMIL1 (capping protein regulator and myosin 1 linker 1)
- HOXA10 (homeobox A10)
- PLSCR1 (phospholipid scramblase 1)
- BAG3 (BAG cochaperone 3)
- RFNG (RFNG O-fucosylpeptide 3-beta-N-acetylglucosaminyltransferase)
- AMDHD2 (amidohydrolase domain containing 2)
- ST3GAL5 (ST3 beta-galactoside alpha-2,3-sialyltransferase 5)
- UBR7 (ubiquitin protein ligase E3 component n-recognin 7)
- CBR1 (carbonyl reductase 1)
- SQOR (sulfide quinone oxidoreductase)
- BTK (Bruton tyrosine kinase)
- TIMM22 (translocase of inner mitochondrial membrane 22)
- UBE2L6 (ubiquitin conjugating enzyme E2 L6)
- MCOLN1 (mucolipin TRP cation channel 1)
- MPC1 (mitochondrial pyruvate carrier 1)
- DNAJB1 (DnaJ heat shock protein family (Hsp40) member B1)
- CHMP6 (charged multivesicular body protein 6)
- CAP1 (cyclase associated actin cytoskeleton regulatory protein 1)
- BNIP3L (BCL2 interacting protein 3 like)
- PDE6D (phosphodiesterase 6D)
- MAP7 (microtubule associated protein 7)
- GPN3 (GPN-loop GTPase 3)
- IL1B (interleukin 1 beta)
- ATG2A (autophagy related 2A)
- RND1 (Rho family GTPase 1)
- NOTCH1 (notch receptor 1)
- OPLAH (5-oxoprolinase, ATP-hydrolysing)
- MTMR14 (myotubularin related protein 14)
- WDR47 (WD repeat domain 47)
- BLCAP (BLCAP apoptosis inducing factor)
- ICAM1 (intercellular adhesion molecule 1)
- TBC1D10C (TBC1 domain family member 10C)
- GNAI1 (G protein subunit alpha i1)
- CNPY4 (canopy FGF signaling regulator 4)
- TRAK2 (trafficking kinesin protein 2)
- NCOA3 (nuclear receptor coactivator 3)
- IFT52 (intraflagellar transport 52)
- PRPF38B (pre-mRNA processing factor 38B)
- CNNM4 (cyclin and CBS domain divalent metal cation transport mediator 4)
- ASB6 (ankyrin repeat and SOCS box containing 6)
- MNAT1 (MNAT1 component of CDK activating kinase)
- PPP1R13B (protein phosphatase 1 regulatory subunit 13B)
- FZD7 (frizzled class receptor 7)
- ZDHHC6 (zDHHC palmitoyltransferase 6)
- HMOX1 (heme oxygenase 1)
- SETD3 (SET domain containing 3, actin N3(tau)-histidine methyltransferase)
- NDUFB3 (NADH:ubiquinone oxidoreductase subunit B3)
- DDX42 (DEAD-box helicase 42)
- ELOVL6 (ELOVL fatty acid elongase 6)
- TUBA4A (tubulin alpha 4a)
- TIPARP (TCDD inducible poly(ADP-ribose) polymerase)
- MLF1 (myeloid leukemia factor 1)
- SLC2A6 (solute carrier family 2 member 6)
- FAM117A (family with sequence similarity 117 member A)
- RBKS (ribokinase)
- DZANK1 (double zinc ribbon and ankyrin repeat domains 1)
- HIBCH (3-hydroxyisobutyryl-CoA hydrolase)
- ELAVL3 (ELAV like RNA binding protein 3)
- SPEG (striated muscle enriched protein kinase)
- FABP3 (fatty acid binding protein 3)
- YPEL5 (yippee like 5)
- CYP2A13 (cytochrome P450 family 2 subfamily A member 13)
- HMG20B (high mobility group 20B)
- ROGDI (rogdi atypical leucine zipper)
- ASRGL1 (asparaginase and isoaspartyl peptidase 1)
- IER5 (immediate early response 5)
- FGD6 (FYVE, RhoGEF and PH domain containing 6)
- PNKP (polynucleotide kinase 3'-phosphatase)
- PPY (pancreatic polypeptide)
- WDR19 (WD repeat domain 19)
- SCPEP1 (serine carboxypeptidase 1)
- TRNAU1AP (tRNA selenocysteine 1 associated protein 1)
- CDKN2D (cyclin dependent kinase inhibitor 2D)
- IQCC (IQ motif containing C)
- WIPI1 (WD repeat domain, phosphoinositide interacting 1)
- ZNF205 (zinc finger protein 205)
- RECK (reversion inducing cysteine rich protein with kazal motifs)
- GAS6 (growth arrest specific 6)
- SLC6A15 (solute carrier family 6 member 15)
- LPAR2 (lysophosphatidic acid receptor 2)
- DNAJB2 (DnaJ heat shock protein family (Hsp40) member B2)
- HSPA1B (heat shock protein family A (Hsp70) member 1B)
- TSPYL5 (TSPY like 5)
- DEF8 (differentially expressed in FDCP 8 homolog)
- CHUK (component of inhibitor of nuclear factor kappa B kinase complex)
- POLG2 (DNA polymerase gamma 2, accessory subunit)
- GADD45B (growth arrest and DNA damage inducible beta)
- POLD4 (DNA polymerase delta 4, accessory subunit)
- SALL2 (spalt like transcription factor 2)
- CEP131 (centrosomal protein 131)
- DCUN1D2 (defective in cullin neddylation 1 domain containing 2)
- DHTKD1 (dehydrogenase E1 and transketolase domain containing 1)
- GPATCH8 (G-patch domain containing 8)
- SFTPB (surfactant protein B)
- SHARPIN (SHANK associated RH domain interactor)
- STUB1 (STIP1 homology and U-box containing protein 1)
- PLCH2 (phospholipase C eta 2)
- NEK11 (NIMA related kinase 11)
- DFFA (DNA fragmentation factor subunit alpha)
- ASMTL (acetylserotonin O-methyltransferase like)
- TSPYL2 (TSPY like 2)
- TBP (TATA-box binding protein)
- CAMLG (calcium modulating ligand)
- ADH5 (alcohol dehydrogenase 5 (class III), chi polypeptide)
- SPSB1 (splA/ryanodine receptor domain and SOCS box containing 1)
- NUDT9 (nudix hydrolase 9)
- RPS6KA2 (ribosomal protein S6 kinase A2)
- FCHO1 (FCH and mu domain containing endocytic adaptor 1)
- MAGEH1 (MAGE family member H1)
- LOC122526780 (uncharacterized LOC122526780)
- VPS11 (VPS11 core subunit of CORVET and HOPS complexes)
- ORMDL2 (ORMDL sphingolipid biosynthesis regulator 2)
- TTLL3 (tubulin tyrosine ligase like 3)

Decreased expression (204):
ZNF586, KEAP1, TCERG1, CD320, MYC, SPAG4, CCNB2, SLC7A5, CDKN1B, TRIB3, TLR4, SUV39H1, SLC35F2, SLC25A13, TLCD3A, CNDP2, ISOC1, CCNB1, SCAND1, C2CD5, FOSL1, DNAJA3, AURKB, FGFR4, TIMM9,
ERBB2, NUP62, ACAA1, GRWD1, BIRC2, AQP9, SMYD5, MAPK1IP1L, TCEAL4, NT5DC2, NRIP1, TSKU, RRAGA, FOXM1, HSD17B11, LDHD, IARS2, CYP2C19, PSMD10, LSM6, MRPS2, GNAS, RGS2, MPDU1, PTPN12,
NEUROD2, USP22, ABL1, GBP2, MTA1, AOC2, MRM3, CDK6, CXCR1, TMEM11, TEAD4, XPOT, BTNL2, PLK1, SDCBP, GABRG2, KRT38, KLF15, CDK5R1, TRIB1, NLE1, FXN, CTCF, WDR18, MRPL12,
HOXB8, PPP2R3C, HSPA8, NAT10, FAT1, TIMCC, CCDC86, GNRH2, MAP3K4, TTLL12, KIF4A, NFKBIA, BYSL, ZP2, ZNF324B, SMIM10L1, TNK1, THRB, CASC3, CDX4, WDR7, BPY2B, ABCF1, ZNF134, FOXN2,
SLC39A2, CCNA2, TLR8, NSMAF, ZNF146, APOL6, TXLNA, CPNE2, DNAJC15, BTN3A2, TACR1, POLR3D, ZXDA, ASGR2, ZNF208, METTL13, SNX11, PARP2, KRT33B, SYNGR4, YME1L1, MRPS18B, CTSL, PODNL1, MRM1,
ZNF282, BMP4, EMG1, SIGLEC5, CACNA1E, PPP1R11, ARAF, PES1, RAB11FIP2, CABP5, LYPLA1, GALR3, GJB4, SPAG7, MICALL1, FNBP4, SOX5, TRIM25, APOBEC3A_B, QPCTL, PYGL, ACOD1, FAM120C, ERN1, DEFA3,
DNAH2, RCC1L, IFIT2, TLX3, TRPM6, ZIM2, FPR2, SMNDC1, RXRG, CYP7A1, MELTF, SMG9, MSH6, ASIC1, FPR1, CYP3A43, CCNH, YTHDF3, PSORS1C2, NPAP1, CADM3, HOXB5, WNT3, UMPS, CCR8,
KLF3, SERPINA4, FBXO7, DPM2, MC5R, TXNRD1, LRIG3, CHRNB3, COL5A2, GNPDA1, DEAF1, RRS1, DEPDC1, POU3F3, MIS18BP1, RPP38, CDK1, LRP3, DEFB126, TLR6, PSMD7, GREB1L, PRRX1, CDCA3, MEPE,
ADO, KCNC1, ALDH18A1, SPG21
